Gene list: LCK knockdown 96h HT29
Species: Homo sapiens
Database: Enrichr library L1000 Kinase and GPCR Perturbations
Set type: genes differentially expressed after knockdown, knockout, mutation or overexpression of the named gene
Resource: https://clue.io/

Up-regulated or higher (300):
ABCF2, ACACA, ADAM17, ADAM20, ADAM7, ADRA1A, AGL, AGRP, ALAD, ALOX5, ALX4, ANGPT1, ANXA2P1, AOC2, APBA3, APOC4, APOOL, ARF1, ARHGAP35, ART1, ATP2B2, ATP6V0A4, AVPR1A, BAD, BCL2L10,
BFSP2, BIRC7, BPNT1, BTF3P11, C2CD2, CACNB2, CALB2, CASP10, CASP9, CCDC82, CCDC85B, CCT4, CCT8L2, CDKAL1, CDON, CENPF, CPLANE2, CPVL, CRCP, CREBBP, CYSLTR2, DCAF13, DCAF4, DEFB126, DELEC1,
DIAPH2-AS1, DNAJB12, DNASE2B, DND1, DNM1, DRICH1, DSC3, DUSP21, E2F2, EAPP, EDDM3A, EDDM3B, EEF1A1, EEF2KMT, ELP1, ELP6, ELSPBP1, EMC1, EP300, ERC2-IT1, ERN1, ESRRB, ESS2, FABP2, FAM182B,
FBXW2, FCGR1BP, FETUB, FHIP2B, FKBP9, FLJ11292, FN3KRP, FTSJ1, GABRQ, GADD45B, GAN, GAPDH, GATB, GBX1, GCK, GDF9, GHRH, GLRA1, GLRX3, GNRH1, GOLGA8G, GPATCH8, GPBP1L1, GPR107, GRHL2,
GUCY1A2, GUCY2D, GUK1, GYPE, H1-6, H2AC15, H2BC15, H2BC3, H4C7, HAAO, HCRTR1, HDHD3, HOXA3, HOXD9, HSD17B10, HSD3B1, HSPB1, HYAL4, IFNA16, IGHMBP2, IGKC, IL13RA1, IL17A, IL4, INTS14,
IRF3, KAT6B, KCNH1, KCNS3, KIR2DL1, KIR2DL4, KIR2DS2, KIR2DS3, KIR2DS5, KLHL1, KLHL35, KNL1, KRT19P2, LAMB4, LARGE1, LCOR, LIN7A, LINC01558, LINC01711, LINS1, LLGL1, LMAN1, LNPEP, LOC100127972, LOC100131298,
LOC389906, LOC729164, LOC730227, LPAL2, LRIT1, LRP10, LRRC2, LSG1, MAGEB4, MAGEC2, MAP1S, MAU2, MC3R, MED15, MED8, MKRN3, MOK, MORN1, MRM1, MRPL24, MRTFA, MTMR8, MTNR1B, MVK, NARF,
NECAP1, NFKBIL1, NME1, NOVA2, NR4A1, NSL1, NUDC, NUDT7, OCLM, OLA1, OR1D2, OR2B2, OR2B6, OR2J2, P2RX2, PACC1, PCDH11Y, PCDHA2, PCNX2, PDE11A, PDGFA, PHAF1, PLA2G15, PLEKHO2, POFUT2,
POLDIP2, POLR2K, PPAT, PPIL2, PPP1R37, PRDM11, PSMB1, PYGL, RABEPK, RAC3, REPIN1, RMND5A, RPAIN, RPL13P5, RPL17, RPL19, RPL23A, RPL24, RPL39, RPL41, RPL7, RPL7A, RPL9, RPLP0, RPRD2,
RPS10, RPS15, RPS18, RPS23, RPS24, RPS4X, RPSA, S100A5, SAFB2, SARDH, SCAMP3, SCAND2P, SCLY, SCN10A, SCUBE3, SDHD, SEC14L4, SEMA3D, SIK2, SLC38A3, SLC5A4, SLC6A5, SLC7A4, SMG6, SMIM2,
SOX14, SPACA1, SPAM1, SPP1, SPRING1, SREBF2, SSR1, SSX7, STK10, STX4, SUGP2, SUPT4H1, SYT12, TAF9B, TAFAZZIN, TARS1, TAS2R4, TAS2R7, TBC1D17, TBC1D19, TBC1D29P, TBC1D4, TBX5, TDRKH, TEF,
TESPA1, TEX41, THTPA, TIAM1, TMSB4Y, TPMT, TPT1, TRGV5, TRMT61A, TTLL5, TTLL7, UBXN7, ULBP1, USP22, UTP11, VIPR2, VSX1, WDTC1, WRNIP1, XIAP, ZBTB3, ZFR2, ZNF460, ZNF771, ZZEF1

Down-regulated or lower (300):
ABCC9, ABHD17B, ACAA2, ACR, ACTL7B, ACVR2A, ADAM3A, ADGRF1, AFDN-DT, ALOX15, AMOT, ANAPC1, ANKRD36BP2, ANKS1B, ANP32A, ANP32A-IT1, ANXA4, AP1G2, ARL6IP4, ARMCX4, ARPIN, ASB9, ATP1B3, ATP6V0A2, B3GNT2,
BRAF, BUB1, CACNG4, CAPN1, CCIN, CCL13, CDC42, CDC6, CDK1, CENPO, CEP162, CEPT1, CHMP4A, CIAPIN1, CIRBP, CNGB1, CNOT1, COL19A1, COMMD4, CORO2A, CST8, CUL1, CYB561, CYLC2, CYTH1,
DAPK2, DDAH1, DDT, DKFZP547G183, DNAJB5, DNMT3L, DPY19L1P1, DRP2, DSG1, DYNC1I1, E2F1, ECH1, EDEM1, EFCC1, EFHC2, EMC9, EPB41L1, ERBB2, ERO1A, ETFB, F2R, FAM224A, FAN1, FAU, FBXL6,
FBXO24, FBXO4, FKBP6, FOXC2, FOXE3, FOXJ2, FRAS1, GABRA3, GNPAT, GP2, GPATCH4, GPR27, GPRIN2, GSG1, GTF2A1, H3C7, HAO1, HAUS4, HBP1, HJURP, HMGB3P1, HMHB1, HOMER2, HOXB8, HSD17B11,
HSPA8, IARS2, IDE, IFNA5, IFNA6, IHH, INTS11, IRGC, ITGB5, ITSN1, IZUMO4, JPT2, KCTD2, KIAA0319, KLHL12, KLHL23, KRT76, KRTAP4-7, KRTAP5-9, LDHAL6B, LGALS8, LIN28A, LINC01587, LOC100129648, LOC100131825,
LOC282997, LONRF3, LRRC47, LRRC75B, LYPD3, MAGIX, MAP7D3, MAPK13, MCM4, MFAP3, MGAT1, MGAT2, MGST3, MILR1, MLXIP, MRPS18C, MSH6, MSX2, MTR, MTUS2, MYO1B, MYOD1, NCAPG2, NCK2, NEFH,
NELL1, NFX1, NKX3-2, NR2F6, NTF3, NXT2, OLFML1, OR2H2, OSBPL2, OTUD7B, OVOL1, OXCT1, PAX4, PBOV1, PBRM1, PCDHGA11, PGK2, PGRMC1, PGRMC2, PISD, PIWIL1, PKD1L1-AS1, PKD2L2, PKMYT1, PLA2G10,
PLA2R1, PLAC1, PLEKHG6, PLXNA2, PLXNB2, PML, PODXL, POP4, POU1F1, PPIP5K1, PPP3CB, PRAMEF12, PRDM16, PRKACG, PRKAR1B, PRKCG, PRPS1L1, PSORS1C1, PTPRR, RAB3GAP2, RABGAP1L, RAPGEF1, RBMXL2, RMDN3, RMI1,
RND1, RND2, RPE65, RPGRIP1, RPL21, RPS15A, RPS28, RS1, RSBN1, RTEL1, S100A4, SCAPER, SCCPDH, SCRN1, SFT2D2, SGCD, SGSH, SH2D4A, SIGLEC8, SKIC8, SLC12A4, SLC12A9, SLC16A5, SLC17A6, SLC18A3,
SLC22A14, SLC25A31, SLC8A2, SLC9A5, SLCO1A2, SMNDC1, SNHG14, SNPH, SNTA1, SNTG2, SOCS7, SORBS3, SPATA1, SPX, SRBD1, STK38, STX2, STXBP2, SUPT3H, SYPL1, SYT2, TACC1, TAF1, TAOK3, TBC1D22B,
TES, TEX13A, TFDP1, THADA, TLR6, TLX2, TMCO1, TMEFF1, TMLHE, TNFRSF21, TNFSF8, TNIP1, TNP2, TOP3A, TPM1, TREH, TREX1, TRMT44, TRPC1, TRPC3, TSBP1, TTLL3, TUBA4A, TUG1, UBE2N,
UBE3C, UBQLN3, UPK2, UPK3A, VANGL1, VAPB, VAV2, VSTM4, VWA7, WASL, WDR77, XBP1, ZBTB33, ZBTB44, ZC3H14, ZCCHC14, ZCCHC4, ZFYVE21, ZMYM4, ZMYM6, ZNF157, ZNF263, ZNF280A, ZNF747, ZNF839
